# BRD-K72083510

Organism: Homo sapiens
Source: Harmonizome dataset LINCS L1000 CMAP Chemical Perturbation Consensus Signatures
Set type: small molecule perturbation
Association: gene-small molecule associations by differential expression of gene following small molecule perturbation
Measurement: gene expression by L1000 assay

Increased expression (307):
INPP4B, DIPK1A, NOS3, PLEKHM1, NUSAP1, TIAM1, ST6GALNAC2, GH1, NFATC4, CIAO3, LZTS1, CDKN1B, CSH1, RAB8A, PRKACB, DIRAS2, MLANA, EGFL7, CASP10, CSHL1, SOX5, MMP13, RPS4Y1, ACAN, MAPKBP1,
GUCY2D, NR1I2, KIF2A, IRF4, TRPM1, POMC, KCNA2, CATSPERG, PRC1, NUP62CL, KIF20A, TNMD, PPY2P, COPG1, ACHE, FRMD4B, FAIM2, PTGDR2, SPP1, MYEF2, GHRHR, ALDH4A1, ENPEP, FAR2, FCGR1A,
UTP18, PAX3, NRXN1, ACE2, RBM34, TENM1, H2AC6, TIE1, HNF4G, IL17B, NRCAM, PIEZO2, SIX6, HOXD13, SLC2A2, TUBB1, POU1F1, ANGPTL2, TBL1XR1, CMA1, TULP1, F2RL3, TRRAP, LY6G6D, ADAMTS3,
ASPN, TSHR, AP3M2, TMEM87A, MATN4, LIPG, FSHB, AKAP12, TNFRSF25, PNMA2, ANK2, ALDH3B2, PLEKHA4, SH3TC2, LRRC19, ITGA9, SSX2IP, SNTG2, CAPN11, GNAT1, GIPR, CNGA1, CCAR2, GCKR, PKN2,
NR1H4, LRRC2, TRMT9B, PCDH11X, AMPD2, DNAJC7, ALDH8A1, SHANK1, SRPK2, RNF128, CCDC86, CITED1, SLC26A3, MATN2, GFRA2, RYBP, NANS, NR1H2, S1PR4, OTOR, SULT2A1, GNRHR, CDS2, MYRIP, COL8A2,
RAG2, ELL, ITGB1BP1, CT62, SCN3A, ASCL2, ALX4, UGT2A3, RTF1, ATP8B3, OPRD1, OMP, IFNW1, SREBF1, GSC2, FOXD3, CAPN3, PRUNE2, DDX39A, MSH4, CDC5L, PRDM13, ELMO1, SLC35D1, BLTP3B,
DDX47, TEX41, SLC34A1, ROBO4, HELZ, PPP3R1, NBAS, IFNA8, EPYC, CEP83, AHCTF1, KIF17, PROSER1, TLX3, ELOVL2, G6PC3, MC3R, SCRT1, CDC27, MSRB1, SYF2, PEX11A, NR5A1, DNAJC2, FOXB1,
SIGLEC6, DTNA, NRXN2, MS4A2, HSD17B11, LLPH, DCHS1, PNMT, SEC24A, PTH, CRYBA2, RNF17, TSHB, HRK, CLDN4, GLUD1, MFNG, KRTAP1-1, ALX1, KRT32, CNTNAP1, GAL3ST1, TMED3, BTBD8, ANGPT1,
PADI4, CHD1L, NACAD, SLC18A3, CRYAB, HKDC1, CALY, TFAP2B, GHRH, TPMT, LARP4, SLC28A3, SPRYD7, TPP2, NTRK1, MTMR8, S1PR2, THOC6, HCRT, ACSM5, FAM163A, NRDE2, HLA-DMA, TIMM44, OR2J2,
GH2, NPEPPS, TAT, DNAJC22, HSF4, PHACTR1, TREH, PUS7, PLIN4, SBNO1, HAPLN1, PHF24, CDADC1, PCNX2, RADX, NDRG1, TEX11, CARS2, CACNA1B, NME1, GPRC5A, SLC26A4, ATP11A, ZNF674, SERTAD2,
BAZ1B, MIA, CACNA1E, IL16, FABP1, CD320, ZFHX2, AKR1D1, ARMCX3, CRLF3, SLC13A1, TDRKH, ATXN7L1, CPLANE2, DDC, PIWIL2, DHRS2, GOLGA2, TLR3, MLLT1, HGD, NR0B1, MAF, CADM3, NIN,
PSMC2, MAGEA3, GPR143, ASIC3, TYR, PLK1, TMEM106C, VNN1, PLA2G2A, CANT1, AGPAT4, SLC22A13, CHRNA4, KLF15, STK3, CRYGA, PCDH9, PCDHA5, KCNJ9, NAMPT, IL22RA1, TDRD12, POU6F2, EPHA5, NLGN1,
GABRB1, JPH3, SLC13A2, ABCC2, RUNDC3B, CLCA3P, A2M

Decreased expression (291):
CD40, DYNLT3, APBB2, GSTZ1, IARS2, VDAC2, ADH5, LSM5, SIRT3, XIC, TMEM53, TLR4, SUMO3, APH1B, RPL7, ZKSCAN7, CLEC2D, POLDIP2, TPT1, MS4A1, MILR1, SLC4A1, GATD3, RAB3GAP2, PTAFR,
GLRX5, METAP1, SLAMF1, AMT, IGFBP2, PSMD4, CASP7, AMPD3, SLC6A16, SLC35E3, INPP5A, YBX2, SHC3, EBI3, DEFB4A, TM7SF2, LINC00667, CD68, SLC39A9, TRAF1, PTGIR, PARG, CRK, ARHGEF11, EIF3F,
PRPSAP2, SWAP70, FLVCR2, EPHX3, RPS20, TTC31, HNRNPH3, MRPL20, CXCL5, IKBKE, RPL34, COQ2, CD82, KCNJ2, CYB5R2, PKP1, LUZP2, SPIB, CTSC, TIMP1, HSPA1L, LAMP3, TOX4, RASA4, DIDO1,
SAMHD1, ALDH2, RBM4, OASL, ABCC5, MBD5, CCR7, ARL4A, GTF2I, NEDD8, RPL10A, C2CD2, TMSB10, RASSF2, EPAS1, CMKLR1, CETN1, CTF1, TOMM20, FMO2, UBE2G2, NDST2, OXA1L, CFAP70, NLRP3,
HERC6, HTATIP2, RNF31, ACTN2, NUP107, RASL11B, RAB13, DNAH3, AZI2, ADH7, INAVA, CITED2, RPS14P3, PSKH1, DLGAP1, LRIG1, LY86, BCL2L11, COX10, HIF1AN, CNTN2, RPS29, GPR137, EPHA1, PSEN2,
RPL29, PRDM14, MIS18A, MAP1LC3C, INO80D, CCKBR, EFCAB11, IFI30, ZNF506, VEGFD, MTHFR, DRC9, NOD2, CCDC7, MAMLD1, PADI1, HDHD5, RAPGEFL1, KBTBD4, CCL7, PDCL, CEP162, MYL12A, FRY, AMIGO2,
MMP19, TNFRSF9, BTBD3, MTERF4, RNF185, BRINP2, RPL11, DDX60, HNMT, LAIR1, CYP2F1, MTCH2, SH2D4A, CD22, ZNF253, ITPA, ECHS1, SDC4, TGFBR1, TSHZ2, OR1F1, CD46, ARHGEF10L, FGF9, FBN1,
CNN2, TMA7, IKZF2, MTARC2, JAG1, BCAS4, FUT2, AHCY, PPA2, PDCD1LG2, DSE, HNF1B, DNAI2, LZTS3, PLEK, RPS3A, AGO4, ABCA6, FSD1, SRSF6, ZNF783, RPRM, AICDA, GPX4, PTPN21,
ICOSLG, INKA2, SCGB1A1, LTB, MADCAM1, MST1R, MARCO, AQP5, TADA2A, GFOD3P, SLC9A5, APOL6, RBM3, ZDHHC6, DCBLD2, ZMIZ2, TSPAN31, ADPRH, ACTR1B, MTARC1, EXD2, MT4, DLG5, GALC, RRS1,
RALGPS2, ENOX2, AGPAT3, LILRB4, MDFIC, SLC7A7, LDOC1, DEDD, SLC9A8, CYCS, ALDH7A1, STAG3, CSN3, TRIM22, SCARB2, RPL26, PTGIS, ALAS2, CTSA, MAP3K8, PSMB4, PLA2G7, SLC30A9, DHRS1, POLR1F,
PRDX6, SLC6A6, ZDHHC4, SSBP1, EIF5, FGF2, EEF1B2, IRGQ, STIMATE, CSNK2A1, TINF2, PHF7, CLEC4E, B3GALNT1, RIC3, RUSC1, ESRP2, CRMP1, RPL24, TRIP11, IL21R, BICDL1, NDUFB1, STX11, LMO2,
RIPPLY3, DNAJB5, SCAMP2, PIGC, CD83, ERN2, MRPL33, RDH8, YWHAB, HTR3A, HMGXB3, GTF2H5, MYOZ3, C11orf16, FOXN3, ZSCAN31
